Organism: Homo sapiens
Source: Harmonizome dataset Tahoe Therapeutics Tahoe 100M Perturbation Atlas
Set type: drug perturbation
Association: gene-drug perturbation associations by differential expression of gene following drug perturbation
Measurement: gene expression by RNA-seq

Increased expression (100):
FOXP2, TRPS1, CDH10, CDH6, UACA, HNRNPC, PUM1, ZNF292, RALGAPA1, NFAT5, HSP90AB1, CSNK1A1, PHF3, FN1, CDK13, TLK1, PRRC2C, RPS2, ELF2, KIF5B, PSME4, ARB2A, CHD1, RASAL2, PPP1R12A,
HDAC9, ZNF608, SP3, EIF3E, SAMD4A, RYBP, NR2F1, MAP3K2, SRRM2, ATXN2, NIPBL, NEK7, TCF7L2, TAS2R14, SMYD3, TTC28, JMJD1C, AGO3, PCNX4, KMT2C, XPO1, ARID1B, PPP6R3, HECTD1, DENND4C,
RPS12, PRPF40A, GPC4, UBE3C, KDM6A, MTHFD2, B4GALT5, LUC7L2, GLS2, RPL21, PRKAG2, TRA2A, HIVEP1, MB21D2, FILIP1, OGA, GAPDH, SERTAD2, ZC3HAV1, CYFIP1, CRIM1, PTK2, USP3, BRAF, TAX1BP1,
CDC73, CAMKMT, ASH1L, UBE2D3, HSPA1A, MEMO1, KMT2E, STAT1, MRTFA, TLE1, MBNL1, SPAG9, PSPC1, KDM2A, LATS2, B3GALNT2, DROSHA, SBF2, PTGES2, TSC22D2, EPC2, H1-4, DOCK5, RSL1D1, PDE7A

Decreased expression (100):
IMMP2L, VIM, ITGAV, ADGRV1, THBS1, TMSB10, SYT1, PTMA, ACTG1, NRG1, SLIT2, DST, NCAM2, CTNNA2, FAM171B, RPL35A, POTEF, ARHGAP15, TMSB4X, HSPD1, COL5A2, CENPF, NPAS3, SLC44A5, MRPS6,
ATP5F1B, PGK1, MARCKS, RPS24, PCDH7, PABPC1, PFN1, RPLP1, ADGRL2, YES1, ROBO1, PTGES3, TOP2A, PLEKHA5, SLC38A2, CAVIN1, HMGB1, PDE4D, DMD, ACTN4, CTNNA3, IGF2BP3, CALR, CCN2, TXNRD1,
YBX1, NUCKS1, LHFPL6, WSB1, PCDH9, ITGB1, SEMA3A, ANXA1, MRPS30, HNRNPK, RAD21, GPC3, DLG1, SLC5A3, ACTR2, PKM, SERBP1, DYNC1H1, RAB6A, SFRP4, ZFPM2, HUWE1, RIGI, SEPTIN7, HCN1,
TUT4, LAMC1, YWHAZ, RPL37, RBPJ, RPS13, CENPE, ERBB4, SF3B1, LOC112694756, FOXP1, CKAP2, RBM20, KPNB1, EMP1, NELL2, HSPA5, COL1A2, RTN4, SLC30A8, CAP1, TPM1, MTCL1, AHNAK, CANX

Gene list: Bimiralisib_NCI-H661
Bimiralisib perturbation in NCI-H661 cell line (Tahoe Therapeutics)
